# YES1

Organism: Homo sapiens
Source: Enrichr library LINCS L1000 CRISPR KO Consensus Sigs
Set type: genes differentially expressed after knockdown, knockout, mutation or overexpression of the named gene
Resource: https://maayanlab.cloud/sigcom-lincs/#/Download

Up-regulated or higher (246):
PRDX2, DCHS1, CKM, MEOX2, IFI27, CHST2, PKIA, FABP1, IGFBP1, TFPI2, ID4, CD86, METRN, HPGD, SCGB2A1, SLN, ADGRG2, LDB3, TNNT1, SPARCL1, PRSS21, IFI35, SLC16A5, RTN1, NRP1,
BCHE, ABCG1, CD40, UBE2E3, SRGN, FZD10, SLC26A3, FGFR2, SHCBP1, COL6A3, MPPED2, FKBP1B, ALOX5AP, LYPD1, ZFPM2, APOBEC3G, IFI16, KDM6A, CXCL13, PLAC8, VEGFD, ADI1, IGF2BP3, FZD1, TMEM158,
GJA1, GNA11, CD36, NTAN1, IL10RB, DEFA5, ABCA8, PAPSS2, RGS4, ALDH1A2, RNASET2, GNAS, CFD, TMC5, MYH10, NSG1, DMAC2L, TNFSF10, GPRC5B, PRKCA, CX3CR1, PUF60, SMARCD2, DPYD, IGFBP2,
ACP5, PSMB8, CBS, CYP4B1, TSPAN7, LPL, SST, PCK1, ADH1B, MLPH, IGF1, ZIC1, VWF, MECOM, NES, SYBU, SLCO1B3, RBP1, GNG4, AP1S2, GREB1, ISG15, GPM6A, FABP4, EGR3,
TIMM22, IL13RA2, SLC25A6, MX2, CHAC1, MYOT, OLFM4, RTN2, NEFH, DAXX, OAS2, FXYD1, CFI, PSAT1, CLDN5, PLP1, MUC16, MAGEA3, WDR45, TAC1, MSX1, WLS, ITGA4, PEG3, SMAD1,
WT1, IL33, KLHL41, TUBB2B, LGALS3BP, LY6E, HEY1, PRAME, SMC1A, FCGBP, CHN1, IFI44L, CLIC2, ZFP36L1, ARG2, CD93, PIP, BRD3OS, DMD, LAPTM4B, BTN3A3, NID1, KMO, CYBRD1, AQP1,
MME, OGN, EMP3, AMZ2, IFI44, HOMER1, EGFL6, SLC39A4, NLGN4X, TNNC1, PUDP, STK10, GSDME, MYBPC1, PNMA1, MCAM, RELN, WFS1, AKAP12, EDNRA, LMO4, GPM6B, HERC5, SCN3A, FSTL1,
CAV1, ARL4A, RNASE6, FEZ1, TIMP1, SNCA, MEIS1, MAGEA6, DHRS11, IFITM1, OLFML3, CDC42EP3, HLF, PIR, COLEC12, CRABP1, LPAR6, SRD5A1, CTH, CDH5, ASS1, GAS2, MAOA, SRPX, AMPH,
LAP3, LRRC17, HSPB1, FHL1, JCHAIN, SPAG16, PDAP1, TMEM100, LAMA4, WIF1, PTGS2, HBB, IFIT1, MX1, RELB, SF3A1, BST2, FGFR1, MDK, SH2B3, EIF1AX, FOXO1, RNASE1, IQGAP2, LAMP3,
NFATC3, CLIC5, TGFB1I1, SULT1A1, HNMT, SUCLG2, EMX2, GIMAP6, HOXB2, KCTD12, DKK3, FAXDC2, DLK1, ALOX5, IFI6, SOAT1, USP18, RAI2, GSTZ1, ABCG2, EDNRB

Down-regulated or lower (244):
ABLIM1, ADM, AGR2, AHI1, AHNAK, AKAP8, ANGPTL4, APLNR, AQP5, ASPN, ATP10A, ATP6V0E1, BBOX1, BCAT2, BICC1, BLNK, BSPRY, C1R, C1S, CCN1, CCN2, CCNL1, CD9, CEACAM5, CEACAM6,
CEBPA, CEBPD, CEBPZ, CENPE, CHI3L1, CIAO3, CLDN1, CLDN4, CLDN7, COL10A1, COL11A1, COMP, CRIP1, CRIP2, CRISP3, CRLF1, CRNN, CTIF, CTSV, CTSZ, CXADR, DDAH1, DDX21, DDX3Y, DNAJB2,
DNAJC6, DRAM1, DSP, DTX4, E2F2, EFNA1, EIF1AY, EIF3A, EIF5B, ELANE, ELF3, ELN, EMP1, EPCAM, EPS8L2, EVPL, EZR, FAAH, FADS3, FGFR3, FOXC1, GAB2, GALNT14, GALNT3, GALNT7,
GATA6, GOLGA4, GZMB, HEBP2, HIP1R, HK2, HLA-DPB1, HOPX, HOXC6, HSPA1A, ICA1, IDI1, IGFBP5, INHBA, INSR, IPO13, IRX5, ITGBL1, IVL, JUP, KCNJ15, KDM5D, KHDRBS3, KIF1B, KLF2,
KRAS, KRT15, KRT16, KRT17, KRT18, KRT19, KRT23, KRT5, KRT6A, KRT6B, KRT7, KRT8, LCN2, LMO3, LRRC15, LSR, LUM, LXN, LYN, MAMLD1, MAP7, MAPK8IP3, MCOLN1, MCTP2, MDFIC,
MELK, MFGE8, MFSD1, MGST3, MMP9, MST1, MTA1, MYB, MYO5C, MYO6, NDRG1, NFKBIE, NHERF1, NKTR, NPC2, NPR3, NT5C2, PDZK1IP1, PER1, PERP, PGGHG, PHACTR2, PI3, PIH1D1, PILRB,
PITX1, PLAAT3, PLAU, PLCD1, PLD1, PNISR, PNN, PPL, PPP1R13L, PRMT2, PRSS3, PTPRD, PTS, PXDN, RAB20, RAB25, RAPGEF5, RASAL1, RFX5, RHCG, RHOB, RHOD, RPL10, RPL39L, RPS4Y1,
RSRC2, S100A10, S100A2, S100A7, S100A8, S100A9, S100P, SATB2, SC5D, SDC4, SERPINB1, SERPINB3, SERPINB4, SERPINB5, SERPING1, SFN, SFRP4, SGK1, SH3YL1, SHTN1, SIK1, SLC1A3, SLC27A2, SLC31A2, SLC38A1,
SLC46A3, SLCO4A1, SLK, SMAGP, SPATS2L, SPINK1, SPINK2, SPINT2, SPRR1A, SPRR1B, SPRR2B, SPRR3, SREBF1, SSBP2, ST14, STX7, SULF1, SUSD6, SYNE2, TACSTD2, TARBP1, TMEM126B, TNK2, TOB1, TOP2A,
TPD52, TPD52L1, TPSAB1, TRH, TRPM4, TSPAN13, TULP4, TXNDC9, UGP2, UPF2, UQCRH, VAMP8, VAV3, VCAM1, VTCN1, WASHC4, WEE1, ZC3H12A, ZFC3H1
